Organism: Homo sapiens
Source: Harmonizome dataset CMAP Signatures of Differentially Expressed Genes for Small Molecules
Set type: small molecule perturbation
Association: gene-small molecule associations by differential expression of gene following small molecule perturbation
Measurement: gene expression by microarray

Increased expression (97):
- RPL35A (ribosomal protein L35a)
- YIPF4 (Yip1 domain family member 4)
- PRB1 (proline rich protein BstNI subfamily 1)
- DNAI2 (dynein axonemal intermediate chain 2)
- RS1 (retinoschisin 1)
- CNPPD1 (cyclin Pas1/PHO80 domain containing 1)
- ACAA2 (acetyl-CoA acyltransferase 2)
- B3GNT3 (UDP-GlcNAc:betaGal beta-1,3-N-acetylglucosaminyltransferase 3)
- RGS12 (regulator of G protein signaling 12)
- HOXC8 (homeobox C8)
- CACNA1G (calcium voltage-gated channel subunit alpha1 G)
- AFDN (afadin, adherens junction formation factor)
- PIP5K1A (phosphatidylinositol-4-phosphate 5-kinase type 1 alpha)
- BCL2 (BCL2 apoptosis regulator)
- MINK1 (misshapen like kinase 1)
- TMEM53 (transmembrane protein 53)
- SUGP1 (SURP and G-patch domain containing 1)
- IL33R (interleukin 33 receptor)
- FGL1 (fibrinogen like 1)
- PTGDS (prostaglandin D2 synthase)
- C3orf18 (chromosome 3 open reading frame 18)
- EPB41L1 (erythrocyte membrane protein band 4.1 like 1)
- IL6R (interleukin 6 receptor)
- HDAC7 (histone deacetylase 7)
- ONECUT2 (one cut homeobox 2)
- ELOVL2 (ELOVL fatty acid elongase 2)
- RABGAP1 (RAB GTPase activating protein 1)
- RPS14 (ribosomal protein S14)
- ASAP3 (ArfGAP with SH3 domain, ankyrin repeat and PH domain 3)
- CBLIF (cobalamin binding intrinsic factor)
- ADTRP (androgen dependent TFPI regulating protein)
- STK11 (serine/threonine kinase 11)
- RPS6KA6 (ribosomal protein S6 kinase A6)
- NR4A1 (nuclear receptor subfamily 4 group A member 1)
- MUC3B (mucin 3B, cell surface associated)
- TTLL5 (tubulin tyrosine ligase like 5)
- NOS1 (nitric oxide synthase 1)
- C11orf16 (chromosome 11 open reading frame 16)
- NDUFA5 (NADH:ubiquinone oxidoreductase subunit A5)
- CLBA1 (clathrin binding box of aftiphilin containing 1)
- ATF6B (activating transcription factor 6 beta)
- PSMD9 (proteasome 26S subunit, non-ATPase 9)
- KCTD7 (potassium channel tetramerization domain containing 7)
- CDKAL1 (CDKAL1 threonylcarbamoyladenosine tRNA methylthiotransferase)
- AUTS2 (activator of transcription and developmental regulator AUTS2)
- SOS2 (SOS Ras/Rho guanine nucleotide exchange factor 2)
- ELOVL5 (ELOVL fatty acid elongase 5)
- CUL7 (cullin 7)
- WSB1 (WD repeat and SOCS box containing 1)
- HOXC5 (homeobox C5)
- INPP5J (inositol polyphosphate-5-phosphatase J)
- DTNA (dystrobrevin alpha)
- CD52 (CD52 molecule)
- EPHB6 (EPH receptor B6)
- SPTAN1 (spectrin alpha, non-erythrocytic 1)
- GTPBP4 (GTP binding protein 4)
- SPDEF (SAM pointed domain containing ETS transcription factor)
- PRKCI (protein kinase C iota)
- NACA2 (nascent polypeptide associated complex subunit alpha 2)
- CA9 (carbonic anhydrase 9)
- ANKRD53 (ankyrin repeat domain 53)
- HLA-DPA1 (major histocompatibility complex, class II, DP alpha 1)
- DIO2 (iodothyronine deiodinase 2)
- ADAM23 (ADAM metallopeptidase domain 23)
- SMG6 (SMG6 nonsense mediated mRNA decay factor)
- PTPRS (protein tyrosine phosphatase receptor type S)
- VCX2 (variable charge X-linked 2)
- THBS4 (thrombospondin 4)
- VWA5A (von Willebrand factor A domain containing 5A)
- ELOA2 (elongin A2)
- DSTYK (dual serine/threonine and tyrosine protein kinase)
- OPRPN (opiorphin prepropeptide)
- MMP16 (matrix metallopeptidase 16)
- RHEB (Ras homolog, mTORC1 binding)
- ZSCAN18 (zinc finger and SCAN domain containing 18)
- KRT83 (keratin 83)
- CEP162 (centrosomal protein 162)
- AAGAB (alpha and gamma adaptin binding protein)
- CORO7 (coronin 7)
- MYL6 (myosin light chain 6)
- NRP1 (neuropilin 1)
- PPARD (peroxisome proliferator activated receptor delta)
- DGCR11 (DiGeorge syndrome critical region gene 11)
- H1-6 (H1.6 linker histone, cluster member)
- UPK2 (uroplakin 2)
- PIP (prolactin induced protein)
- DDN (dendrin)
- FAM30A (family with sequence similarity 30 member A)
- ATAT1 (alpha tubulin acetyltransferase 1)
- THBS3 (thrombospondin 3)
- DIAPH2 (diaphanous related formin 2)
- CPA4 (carboxypeptidase A4)
- SLC67A1-AS (SLC67A1 antisense RNA)
- PHOX2B (paired like homeobox 2B)
- TAOK1 (TAO kinase 1)
- ASPH (aspartate beta-hydroxylase)
- CAMK1D (calcium/calmodulin dependent protein kinase ID)

Decreased expression (98):
- ABHD14A (abhydrolase domain containing 14A)
- ACTR3B (actin related protein 3B)
- AFAP1 (actin filament associated protein 1)
- ARHGDIG (Rho GDP dissociation inhibitor gamma)
- ARMC6 (armadillo repeat containing 6)
- BAG4 (BAG cochaperone 4)
- C21orf91 (chromosome 21 open reading frame 91)
- CABYR (calcium binding tyrosine phosphorylation regulated)
- CD79B (CD79b molecule)
- CDK3 (cyclin dependent kinase 3)
- CEP85 (centrosomal protein 85)
- CEP97 (centrosomal protein 97)
- CGA (glycoprotein hormones, alpha polypeptide)
- CHKB (choline kinase beta)
- CIDEC (cell death inducing DFFA like effector c)
- CLDND1 (claudin domain containing 1)
- CNKSR1 (connector enhancer of kinase suppressor of Ras 1)
- COL9A2 (collagen type IX alpha 2 chain)
- COX6A2 (cytochrome c oxidase subunit 6A2)
- CRYBG3 (crystallin beta-gamma domain containing 3)
- CYP1A1 (cytochrome P450 family 1 subfamily A member 1)
- DDIT3 (DNA damage inducible transcript 3)
- DSCAM (DS cell adhesion molecule)
- DVL1 (dishevelled segment polarity protein 1)
- EFNA3 (ephrin A3)
- EHMT1 (euchromatic histone lysine methyltransferase 1)
- EMSY (EMSY transcriptional repressor, BRCA2 interacting)
- ENTREP1 (endosomal transmembrane epsin interactor 1)
- ETAA1 (ETAA1 activator of ATR kinase)
- EXD3 (exonuclease 3'-5' domain containing 3)
- EXO5 (exonuclease 5)
- F8 (coagulation factor VIII)
- FAAP24 (FA core complex associated protein 24)
- FBXO46 (F-box protein 46)
- GBP2 (guanylate binding protein 2)
- GNAZ (G protein subunit alpha z)
- GRB7 (growth factor receptor bound protein 7)
- GRPR (gastrin releasing peptide receptor)
- GTPBP2 (GTP binding protein 2)
- GUCY1B2 (guanylate cyclase 1 soluble subunit beta 2 (pseudogene))
- H2AC18 (H2A clustered histone 18)
- HOOK1 (hook microtubule tethering protein 1)
- ID1 (inhibitor of DNA binding 1)
- IL17RA (interleukin 17 receptor A)
- IPO8 (importin 8)
- ITPKC (inositol-trisphosphate 3-kinase C)
- KIF13B (kinesin family member 13B)
- LAMB3 (laminin subunit beta 3)
- LIG4 (DNA ligase 4)
- LINS1 (lines homolog 1)
- LOC390998
- LSM14B (LSM family member 14B)
- LY6G6C (lymphocyte antigen 6 family member G6C)
- MACF1 (microtubule actin crosslinking factor 1)
- MAST3 (microtubule associated serine/threonine kinase 3)
- METTL8 (methyltransferase 8, tRNA N3-cytidine)
- MICAL1 (microtubule associated monooxygenase, calponin and LIM domain containing 1)
- MUC3A (mucin 3A, cell surface associated)
- NDE1 (nudE neurodevelopment protein 1)
- NEO1 (neogenin 1)
- NIPAL2 (NIPA like domain containing 2)
- NUDT18 (nudix hydrolase 18)
- PHEX (phosphate regulating endopeptidase X-linked)
- PIM1 (Pim-1 proto-oncogene, serine/threonine kinase)
- PLEKHO2 (pleckstrin homology domain containing O2)
- PPP4R3B (protein phosphatase 4 regulatory subunit 3B)
- RIPK1 (receptor interacting serine/threonine kinase 1)
- RNF126P1 (ring finger protein 126 pseudogene 1)
- RNF39 (ring finger protein 39)
- ROBO1 (roundabout guidance receptor 1)
- RPL13P5 (ribosomal protein L13 pseudogene 5)
- RPS17P5 (ribosomal protein S17 pseudogene 5)
- RPS6KA4 (ribosomal protein S6 kinase A4)
- SERPINA5 (serpin family A member 5)
- SGK1 (serum/glucocorticoid regulated kinase 1)
- SLC26A6 (solute carrier family 26 member 6)
- SLC39A7 (solute carrier family 39 member 7)
- SLC4A8 (solute carrier family 4 member 8)
- ST3GAL5 (ST3 beta-galactoside alpha-2,3-sialyltransferase 5)
- STX1A (syntaxin 1A)
- SUSD6 (sushi domain containing 6)
- SYCP2 (synaptonemal complex protein 2)
- THRAP3 (thyroid hormone receptor associated protein 3)
- TRIM25 (tripartite motif containing 25)
- TSPYL2 (TSPY like 2)
- TTLL1 (TTL family tubulin polyglutamylase complex subunit L1)
- TUT1 (terminal uridylyl transferase 1, U6 snRNA-specific)
- TWF2 (twinfilin actin binding protein 2)
- UNC119 (unc-119 lipid binding chaperone)
- USB1 (U6 snRNA biogenesis phosphodiesterase 1)
- VAV1 (vav guanine nucleotide exchange factor 1)
- XYLT2 (xylosyltransferase 2)
- ZC3H3 (zinc finger CCCH-type containing 3)
- ZNF253 (zinc finger protein 253)
- ZNF446 (zinc finger protein 446)
- ZNF668 (zinc finger protein 668)
- ZNF675 (zinc finger protein 675)
- ZNF770 (zinc finger protein 770)

Gene set: ketoconazole-2640
